BA-74-EG74_10uM
Homo sapiens, Harmonizome dataset NIBR DRUG-seq U2OS MoA Box Gene Expression Profiles

Dose=10uM, Cardarine, Insulin Sensitizers;PPARdelta Agonists targeting PPARD (Novartis, 9803963)

Link: https://pubchem.ncbi.nlm.nih.gov/compound/9803963
Set type: drug perturbation
Association: gene-drug perturbation associations by differential expression of gene following drug perturbation
Measurement: gene expression by RNA-seq

Increased expression (15):
PRDX2 ECH1 PPDPF RPL31 TIMM8B SERP1 MRPL37 SF3B6 VIM BEX2 TMEM258 RPL12 ACAA2 VAPA NBEAL1

Decreased expression (5):
- RPL32 (ribosomal protein L32)
- LOXL4 (lysyl oxidase like 4)
- YPEL3 (yippee like 3)
- LPCAT4 (lysophosphatidylcholine acyltransferase 4)
- PRIM2 (DNA primase subunit 2)
